LJP006 LNCAP 3H-AZD-5438-0.37
Homo sapiens, Enrichr library LINCS L1000 Chem Pert

Set type: genes differentially expressed after treatment with a drug or compound
Resource: https://clue.io/

Up-regulated or higher (52):
AHSP, ARPC1B, BHLHE40, BST2, CA1, CFB, CNIH3, COL3A1, COL6A3, DNAJC12, EDNRA, FASTKD5, GPER1, HAPLN1, ID1, IFIT3, JAG1, LGALS3BP, LTA4H, LTF, MAGED1, MOXD1, MSLN, MUC1, MUC16,
MUC4, NPY1R, PDE8B, PLAC8, PLAT, POSTN, PRAME, PRKCH, PSCA, RGS13, RGS5, SCNN1A, SELENBP1, SERPINA1, SFRP1, SFRP4, SH3YL1, SLC39A4, SLC4A1, SNHG32, SORL1, SPIB, SRPX, STEAP1, TFF1,
ZMAT3, ZNF185

Down-regulated or lower (45):
ARHGAP29, AZGP1, CAB39, CADM1, CAMK2N1, CAV1, CCNE2, CCNF, CD24, CD44, CRISP3, EIF5, EREG, FSCN1, GOLT1B, GRB7, H1-2, HLA-DQA1, IGF1R, IGFBP5, IGHM, IGKV4-1, IGL, IGLJ3, IL1R2,
MAP7, MMD, MTSS1, NECTIN3, NINJ2, PFKFB3, PSRC1, RAD21, RNASE1, RTN2, RTN3, RYBP, SELENOW, SNAP25, SYT1, TLE4, TMPO, TMSB15A, TUBA4A, ZBTB20
